# Antigen-Specific Helper Tfh Non-Tfh GSE118821 1

Organism: Mus musculus
Source: Enrichr library RNAseq Automatic GEO Signatures Mouse
Set type: genes differentially expressed between conditions of a GEO RNA-seq study

Up-regulated or higher (249):
1500009L16Rik, 4930523C07Rik, 9930111J21Rik1, 9930111J21Rik2, Abcg3, Acsbg1, Actn1, Acvrl1, Adam19, Adam8, Adamts6, Add3, Adgre5, Adgrg3, Ahnak, Ahr, AIM1, Akt3, Ankrd50, Anxa1, Anxa6, Ar, Arhgap29, Arhgef18, Arid3b,
Arl4c, Atp10a, Atp8b4, Atxn1, B4galnt1, Bach2, Cacna1i, Cacnb3, Capg, Capn2, Card6, Ccr2, Ccr7, Cd226, Cd47, Cd55, Cd7, Cd74, Chd7, Cish, Clint1, Cmah, Cobll1, Coro2a, Cpm,
Crip1, Crmp1, Crybg3, Cxcr6, Cyp2s1, Cyria, Cysltr1, D16Ertd472e, Dapl1, Dcaf1, Ddr1, Dennd5a, Dipk1a, Dkkl1, Dph5, Dpy19l1, Dusp5, Eeig2, Emp1, Emp3, Epas1, Epha8, Espn, Esyt1, F2rl3,
Faah, Fam169b, Fam53b, Fam78a, Fes, Foxp1, Frmd6, Fry, Fut7, G430095P16Rik, Galnt10, Gbp10, Gbp8, Glipr2, Gm12185, Gm2244, Gna15, Golm1, Gpcpd1, Gpr18, Gpr68, Grap2, Gucy1a1, Gvin-ps4, Gvin-ps6,
Gvin2, Gvin3, Gvin4, Havcr2, Hdgfl3, Id2, Ier2, Ifitm2, Ifitm3, Il17a, Il17re, Il18r1, Il18rap, Il2ra, Il4ra, Il7r, Inf2, Iqgap2, Itga4, Itga6, Itgb1, Itgb3, Kctd12, Klf13, Klf2,
Klf6, L1cam, L3mbtl3, Lamc1, Lfng, Lgals1, Lilrb4a, Lilrb4b, Lpar6, Lrrc8c, Ltb4r1, Lypd6b, Matn2, Mfhas1, Mmp25, Ms4a4b, Ms4a6c, Myo1f, Nckap1, Ncln, Nhsl2, Niban2, Nod1, Osm, Otulinl,
Pag1, Paqr8, Pcsk1, Pde4b, Pdlim4, Pex11g, Pgap1, Ggt1, Phldb1, Piezo1, Pik3ip1, Pik3r5, Plac8, Plcxd2, Plec, Pmel, Ppm1j, Ppp3ca, Prdm1, Prkd3, Psme2b, Ptger4, Rab3ip, Rai14, Rap1gap2,
Rapgef4, Rapgef6, Rara, Rasa3, Rasgrp1, Rasgrp2, Rbm38, Rbms1, Rbpj, Rcsd1, Riox2, Rnf166, Rras2, Rtn4rl1, Runx3, Rxra, S1pr1, S1pr4, Satb1, Scml4, Sell, Selplg, Sesn1, Sgms1, Sh3bp1,
Shld1, Sidt1, Slc17a9, Slc20a1, Slco4a1, Smad7, Smchd1, Sorl1, Spata6, Spef2, Spice1, Sspo, St3gal6, St8sia6, Stk10, Stk38, Stt3b, Sytl1, Sytl2, Tacc2, Tagln2, Tbx21, Tdrp, Tecpr1, Tent5a,
Tes, Tgif1, Thra, Thy1, Timm8a1, Tlk1, Tmem64, Tmem71, Tnfrsf19, Tnfrsf25, Tpst2, Trib2, Trim16, Tsc22d3, Txk, Txnip, Uap1, Usp28, Ust, Vcl, Vim, Vipr1, Zdhhc15, Zfp652

Down-regulated or lower (250):
Abcb9, Abcc3, Abcc5, Abhd4, Abtb2, Adamts3, Adgrg5, Agpat3, Ahcyl, Akap6, Aldh7a1, Alms1, Als2, Angptl2, Ankrd46, Hap1, Por, Art2b, Asb2, Ascl2, Atp1a3, Atp1b1, Atp9a, B4galnt4, Baiap3,
Batf, Baz1a, Bcl2a1b, Bcl6, Bmp7, Cacna1g, Cd160, Cd22, Cd300lb, Cd81, Cd82, Cdh23, Cdk2ap2, Cdk5r1, Cdkn2c, Cebpa, Cela1, Cep43, Cers4, Ces2c, Ces2d-ps, Cfap157, Chn1, Chrm4, Cipc,
Coro2b, Cpeb1, Crppa, Ctsb, Ctsl, Cxcr4, Cxcr5, Dab2ip, Dclre1c, Ddit4, Ddx28, Dennd3, Deup1, Dhrs3, Dmwd, Dnase1l3, Dram1, Dus2, Ece1, Eea1, Egln3, Endod1, Epdr1, Ephx1, Ext1,
Fam20a, Fam217b, Fam43a, Fam8a1, Frmd4b, Fuca2, Fyn, Gadd45a, Gadd45b, Galnt2, Gm14895, GM28046, Gna13, Gng2, Gnptab, Gpr155, Grhl1, H2-Q2, Hacd3, Hes1, Hif1a, Hmox1, Hpcal1, Ica1l, Iffo2,
Ikzf2, Ikzf3, Il1r1, Il21, Il4, Ipmk, Irf8, Itgal, Jak2, Jdp2, Kirrel3, Klhl4, Klrb1c, Krt87, Lag3, Lamp2, Lax1, Lif, Lmo4, Lnx2, Lpp, Maf, Mafg, Malt1, Map7,
Mapkapk2, Mapre2, Matk, Mbnl2, Mcur1, Mef2b, Mei1, Mettl28, Mgrn1, Mvb12b, Myh3, Myo18a, Myo1d, Nab1, Nanos1, Nav2, Ndrg3, Nfatc1, Nhsl1, Arc, Ntn1, Ntrk3, P2rx7, Pacsin1, Padi4,
Pakap, Pax5, Pdcd1, Pdlim7, Peak1, Pear1, Pfkp, Pitpnm2, Plekhg3, Plekho1, Plxna3, Poglut3, Pou2af1, Ppp1r16b, Pptc7, Ptpn11, Ptpn13, Ptprj, Ptrh1, Pxmp4, Rapsn, Rasgef1a, Rbms2, Rgs10, Rgs8,
Rnaset2a, Rnaset2b, Rnf128, Rnf149, Rnf157, Ryr1, S1pr2, Sack1g, Samsn1, Sbk2, Sccpdh, Scd2, Sec14l1, Serinc5, Setbp1, Setd4, Sh2d1a, Sh3rf1, Six5, Slc11a2, Slc16a10, Slc26a11, Slc39a6, Slc45a4, Slc9a9,
Smco4, Smim3, Smox, Smtn, Snx8, Socs1, Sostdc1, Spata13, Sqor, Stard10, Stc2, Stk39, Stx11, Stxbp1, Tasp1, Tbc1d2b, Tbc1d4, Tigit, Tmx4, Tnc, Tnfaip8, Tnfrsf14, Tnfrsf21, Tnfsf14, Tnfsf8,
Tox, Tox2, Trib1, Trim36, Trim8, Tspan5, Ttc16, Tubb2a, Tubb3, Txlnb, Ubac2, Ublcp1, Unkl, Usp6nl, Vcf2, Vdr, Vwde, Zap70, Zbtb18, Zbtb47, Zcchc12, Zfp523, Zfp704, Zfpm1, Zfyve28

Study: GSE118821
